Set: CPD001 MCF7 6H-r(-) apomorphine hydrochloride hemihydrate-10.0
Species: Homo sapiens
Database: Enrichr library LINCS L1000 Chem Pert
Set type: genes differentially expressed after treatment with a drug or compound
Resource: https://clue.io/

Up-regulated or higher (21):
- AKR1C1 (aldo-keto reductase family 1 member C1)
- AMPD1 (adenosine monophosphate deaminase 1)
- APOC4 (apolipoprotein C4)
- ASGR2 (asialoglycoprotein receptor 2)
- ASH1L (ASH1 like histone lysine methyltransferase)
- ASMT (acetylserotonin O-methyltransferase)
- ATXN7L1 (ataxin 7 like 1)
- BABAM2 (BRISC and BRCA1 A complex member 2)
- BRCA2 (BRCA2 DNA repair associated)
- CALCRL (calcitonin receptor like receptor)
- CCL18 (C-C motif chemokine ligand 18)
- DHRS2 (dehydrogenase/reductase 2)
- FGA (fibrinogen alpha chain)
- H4C4 (H4 clustered histone 4)
- HCG4B (HLA complex group 4B)
- RAB27A (RAB27A, member RAS oncogene family)
- TLE1 (TLE family member 1, transcriptional corepressor)
- TLR4 (toll like receptor 4)
- TM9SF2 (transmembrane 9 superfamily member 2)
- TMEM50A (transmembrane protein 50A)
- UBE3B (ubiquitin protein ligase E3B)

Down-regulated or lower (27):
IPO9, RAD50, SMYD3, CXCL2, RFX1, PRPF18, NPAS1, PCBD1, LOC100508797, NRP2, HAVCR1, CPD, COPZ1, CYP2E1, CCND2, CEP76, DTNA, ARID4B, CRK, COMMD8, TBC1D1, SYNRG, INO80B, MIA2, LIN7A,
GOLT1B, SQLE
